icSARA deltaORF6_24Hour_23365422_GSE33267
Homo sapiens, Harmonizome dataset GEO Signatures of Differentially Expressed Genes for Viral Infections

Study: GSE33267
Link: http://www.ncbi.nlm.nih.gov/geo/query/acc.cgi?acc=GSE33267
Set type: virus perturbation
Association: gene-virus associations by differential expression of gene following viral infection
Measurement: gene expression by microarray

Increased expression (300):
MMAB RHOD FLRT3 RAB39B LINC00674 MYRIP SMTNL2 GPC5 GOLGA3 CIBAR2 BMP2 TCL1A MYO5B SPIRE2 FCGBP ABHD14B SEMA4B PPARA IL23A FGD4 HDX HMMR TMEM60 SLC4A1AP BACE1
ZNF564 NSUN5 MAPRE2 ANKRD40 LINC02897 STARD4 PLLP NLRP12 HOXC10 PILRA GNL3 KCTD19 GNG2 FMC1 RP1L1 APMAP ACTR1A TIPARP FUT4 PTPRR PRR11 MXD1 HCFC2 SRD5A1 PACSIN3
CRCP KLHL3 ATP2B4 FCF1 CEACAM5 MRPL58 TBCB PNMA8B PSTPIP2 ZFX KBTBD6 REG3A AASS TCEAL5 ALX3 RTL8B EPS15L1 UBXN8 CDH20 KNTC1 PSMA8 LOC100507053 ZNF697 GFRA4 MOXD1
PPP2R2B P4HTM ABCA1 ZNF77 DHX57 SLC35D2 GFPT2 HOXA2 CCDC144BP EIF5AL1 VEPH1 CEP126 ZNF334 KRABD3 NOX3 CNOT8 GFI1 PEX5L C2orf76 JPH4 UBE2F RSPH3 SOSTDC1 ESPN OR2M4
ZNF19 OTUD3 DSC1 EFR3A ZNF507 GAFA1 ZSWIM6 PEX26 IL19 C22orf31 SUPT7L SEC16A HSD17B7P2 OR2H1 SLC66A2 PROM2 PSD GPR15 HSPB9 MRGPRG MYMK GPATCH4 KRT78 PDCD11 GUCA2B
CORO1B CRELD2 BIRC2 NR4A1 STK3 IDH3B OXSM FLNC DAG1 TMEM135 HTR4 PGM5 SLC4A4 PTP4A3 AGFG2 TLR2 HOXB5 SIGLEC10 TMEM196 UPK3BL1 TEX44 TRAF7 C20orf181 ACMSD IFT172
LCN1 MATN1-AS1 OSBPL11 MAGEA11 BCAR1 STAMBPL1 NHLRC1 KDM3B PCDH15 PKD1 DPEP3 SLC19A1 PALM2AKAP2 FIBP GSTM2P1 USP37 UBQLN2 IFNAR2 SLC7A3 GARRE1 TSGA13 RUSF1 FAM193A DCLK3 ALX1
LYZL1 SPMIP4 TP53I3 PXDN NOTCH1 CCDC59 ENO4 PAOX ZBTB7B TDRD6 CNOT12 XKR4 B3GALNT2 SCAF8 TMEM109 BNIP3 NSUN7 ACSS1 IGHMBP2 COMMD1 IL6 YY1 VIP PDHX PLD6
MED31 DUSP13B ZBTB7A IL38 KLHL10 MOSPD3 BRSK2 GBA2 GPATCH3 CCDC102A UCHL1 SYBU SH3GLB2 DIP2A COL7A1 IFFO1 TOMM20L SKP1 LCMT2 SVOP HSD17B10 PDE7B PRSS58 PNLDC1 WAPL
XPNPEP3 CDH26 AIFM3 USP32P1 SIGLEC6 AP3D1 ZNF222 EFCAB11 H2BC26 AXL IL17RD SLC15A1 LIN52 OSGIN1 ORMDL3 GSTM5 KLC4 SERPINB4 RPS16 RNF10 RAPSN CLCN2 CCDC166 MON2 FBXO5
SRBD1 KANK1 ZC3H7A RXYLT1 OVOL1 CORO1A MFSD8 JMJD4 CIMAP1A SMU1 EXOSC5 CTNNBL1 MAP2K1 GMFG ARHGAP32 RICTOR GRIA3 LOC338963 PHF20 LONP1 ROMO1 TMX4 TMEM154 ZNF79 CYP4B1
GPR155 NDUFV2 PLAGL1 EP300 CNOT7 JUND FAM151B ANKRD49 LRIT1 SLCO5A1 TMX1 COMP CHRNA9 PRKAA1 SLC14A2 TIPE3 RBBP9 LDLRAD1 LOC389831 LGI4 SCNN1D KCNH5 GTPBP3 GUSB NTM

Decreased expression (300):
TBX5, ANKRD13C-DT, ARL11, FZD1, PABPN1, VAPB, MIMS2, MRO, OR4C12, MAT2B, ASB12, VRK1, LAT2, TAP1, FGD5-AS1, CASP8AP2, C4BPA, CNIH2, RRP12, ARHGEF11, SMPDL3A, TMEM248, CLRN3, CCDST, GABRR1,
METTL2A, SLC66A1LP, HBQ1, PDE4B, MRPL24, FERD3L, PTPRA, PCDHGA5, TNNI1, TOM1, TRUB1, BLOC1S5, PHACTR2, B3GAT1, NOP53, EIF4E3, DCLRE1A, BRK1, PUS1, KCMF1, ACOT4, ANKRA2, ERP27, CHCHD3, MORF4L1,
RAP2C, CXCL16, TMEM208, HAGH, GLTPD2, BDH2, CILK1, ICA1L, MFNG, ZNF205, MDP1, LMBRD2, MTNR1A, CP, TMEM230, LOC727944, SLC34A2, SPAG16, PRG4, PDCD10, HAO2, OR8H1, ABHD1, KBTBD7, SPRY1,
NIBAN2, RBM43, MAPT, PRR15, SPOUT1, SHE, GPSM1, B3GNT9, KRT80, H2BC15, PPP1R3F, TCN1, NPTXR, CD79A, PLEKHA6, LOC100506990, ERF, RBBP5, H4C15, GATA2, DPY30, HSPA2, FBXO48, BLOC1S4, MYL4,
RASSF10, TET2, TBC1D22B, PRDM2, C1orf167, PSG6, CALM2, XPO6, ARHGEF5, SLC16A5, MOGAT2, GNG8, IPMK, FTH1, LOC440895, GABBR2, ZNF729, TM9SF1, REXO4, KBTBD13, RHBDD1, UCP2, MYO1G, SOX2, EYA1,
STAC2, LOC100131232, SH3BGRL, OR52B6, SOAT1, SLC35B1, FBRS, CCNG1, FUCA1, PLGLB2, OR4C16, FCER1G, ZNF670, DHRS1, KCNMB4, OR2A9P, EMC3, DGLUCY, EPHA3, LOC100129361, OBSCN, MCM4, NBAS, SEC11A, SOX5,
ALAS1, MIA2, SLC44A4, PTPRM, SDC2, MYORG, ATP5MC1, CPSF7, FBXO36, CAMLG, P2RX6, PARP11, PTPN2, VOPP1, ALDH7A1, COX6B2, GJD3, TTC34, C8orf34, PHF5A, SRSF2, FAM171B, ZNF764, THAP2, GEM,
CLN6, ADCY5, PLA2G4E, ALG13, OR2L3, SIPA1L3, BCAP31, ARL4D, CSPG4P1Y, SLC1A4, EMC7, ANAPC4, ARL2, HINT2, PRNT, PRKAR2B, GRM2, LOC345576, SAXO6, DNAJB7, TMEM18, SSR4, PSAPL1, FAM193B, RAD21,
TEKT4, CYSLTR1, VPS53, S1PR4, ADRA2C, CD52, SIX6, RADX, GRWD1, FOXJ1, PCCB, PBXIP1, SEMA6D, PPHLN1, MLIP, PIGX, CFTR, BAHD1, SLC44A1, WDR12, UQCRHL, SEC22C, NT5C2, PAQR8, TXNRD2,
SLC35A5, ZBTB9, EIF3C, KCTD15, SLC25A35, PLEKHA4, FOXF1, SYNJ1, STAU2, PLVAP, CCDC51, PSMD8, GMIP, MLST8, PURG, STIM2, CERS2, RORC, MRPL15, GOLGA7B, SLC22A1, NICN1, ELK3, RER1, NKX2-2,
SDK1, RPL26, LINGO3, SLC25A21, EIF2AK3, ADNP, LOC100505478, MAP1LC3B, WDR90, LGALS9, MOCOS, CRH, ADGRA1, HEXA, ATF3, SH3BP5, LINC00528, APH1B, INTS10, FZD4, CTBP1, TOP1MT, BOLA3, CD302, RWDD2B,
PIN1P1, H2BC18, MEDAG, OR2AG2, HSPA4L, C1QL3, TK1, UBA7, CCN2, TRARG1, RHBDF2, NR6A1, SH2D4B, LOC388210, PDGFRL, ZNF81, ATP6V1B1, MAP2K2, KCNG4, ATP5PB, KCNS3, CTSA, RETNLB, ENHO, GNA15
